Hmc3 Ketamine 2R6R-Hnk 2S6S-Hnk GSE134782 2
Homo sapiens, Enrichr library RNAseq Automatic GEO Signatures Human

Study: GSE134782
Set type: genes differentially expressed between conditions of a GEO RNA-seq study

Up-regulated or higher (250):
TMEM259, ACTG1, SERF2, ITPR3, TMC6, NIPSNAP1, FDFT1, SPARC, AKR1A1, CCN1, PLD3, MXD3, PRDX5, FAM114A1, EGR1, FDPS, PGGHG, FBLN1, FSTL1, SEMA5A, SPEG, PLPPR3, CUL7, JAM2, ANKRD9,
GOLGA3, TUBGCP6, OSMR, EFEMP2, LOXL2, DCHS1, SREBF2, HDAC6, MKNK2, MACROD1, HSPG2, LBH, PHF1, LHPP, CDK18, MARK4, FCGRT, TBC1D9B, FDXR, TTLL3, RPS29, MAGED2, SUN2, LTB4R, PABPC1L,
MIB2, ZNF395, TMED9, PEX6, PHGDH, MEIS3, CHKB, OBSL1, CD9, ADAMTSL4, GAA, FAM234A, CD99L2, SCRN2, COL8A1, NRBP2, ADGRB2, ADM2, CACNA1H, CLSTN2, TCEA2, DKK3, TSPAN18, ABCA2, HELZ2,
H6PD, MFGE8, ASS1, NSUN5P1, ITGB4, TMEM44, GALK1, TENM2, BTBD2, COPG1, TRIM65, HIP1, COL6A2, CKAP4, GRAMD1A, GOLGA2, SCD, FER1L4, PCK2, OLFML2A, ERCC2, GTPBP2, LEMD2, NOTCH3, TMEM120B,
LAMA5, CPE, YPEL1, MT-CO3, CPSF1, CCNL2, KLC4, DHCR7, SEC24D, RFNG, DENND2A, MTA1, SLC67A1, RALGDS, MYL12A, NPIPA1, TRIB3, PCSK9, MELTF, EXD3, CUEDC2, SGSM2, MT-CO1, RPL13A, KIFC2,
ACADVL, ATP8B3, BCAM, NID1, SPPL2B, MOGS, ITM2C, PYCR1, HMG20B, RPL9P8, MVD, MRC2, PLXNA1, GIGYF1, VKORC1, FLOT1, MDGA1, B4GALNT4, PPFIA4, KDELR3, LTBP4, CRELD1, NNMT, SLC44A2, FASN,
ARFGAP1, PSAP, CCHCR1, PBXIP1, CUL9, AIF1L, RABL6, TPCN1, CBS, MAN2C1, FLOT2, ADGRA2, PTPRF, PALM, KYAT1, EEF2, VEGFA, ACTR1B, CDKN1A, ST3GAL3, KRT17, LRP5, PDXK, CLIP2, DDX17,
MAGED1, GRAMD2B, COL8A2, GGT7, PXDC1, HLA-C, E2F1, DNASE1L1, CLCN6, C1orf198, THOC6, RILPL1, IDH2, SEL1L3, LPCAT4, EML2, ADCY6, ERBB3, HLA-B, IGFBP5, CSNK1D, CELSR1, RBCK1, PTK7, LAMB2,
COL6A1, FADS3, COL11A1, OGT, EEF1A2, EDIL3, PCED1A, CYTH3, ECH1, SLC12A4, LOC102724560, POFUT2, IGFBP7, TBC1D16, KIRREL3, MT-CO2, SLC37A4, LMOD1, RGL2, YIPF2, NOP53, SHMT2, TRAF7, ENO2, GNAS,
STAT2, TNNT1, GPT2, SEZ6L2, TP53I11, INSIG1, NISCH, CENPH, CDHR1, ICAM5, COL5A1, ASNS, PPME1, ACSF2, HCFC1R1, EEF1G, MYL9, QPCTL, P3H4, PIDD1, ACSS2, DOCK6, ABCA3, COL5A2, LRP1

Down-regulated or lower (250):
CENPF, CAPZA1, IQGAP1, GMFB, ODC1, DHX15, ADAMTSL1, PBRM1, LDHA, CLTC, TAGLN2, NUCLEOLIN, NCAPG, TRIP12, SERPINE1, DST, GREM1, TARDBP, ALCAM, DDX1, KRTAP2-3, KRT18, MYO1B, TAX1BP3, FGF5,
MYOF, TNC, YWHAZ, RAP1B, CCT6A, STAG2, HSP90AA1, HSPA9, PDE1C, BIRC6, HIF1A, EIF5A, HECTD1, RBM14, GDI2, SFPQ, CAV1, NAA50, CCT2, TPM3, FAM13B, KPNB1, FUS, GLIPR1, FRMD6,
PSME4, BAZ1B, EIF3A, KPNA4, DLD, ABCE1, CCT7, RBM3, MKI67, CCT8, SERBP1, PGAM1, CDK6, MATR3, PSMA4, PCM1, PSMD12, ZC3H15, EIF1AX, HNRNPM, YWHAB, KIDINS220, NCBP1, CTNNAL1, HNRNPU,
PIK3C2A, ROCK2, BICC1, SMC4, PSMC1, INA, MYO10, FLNC, CCND1, HSPA8, PAICS, CALM1, SF3B1, DKK1, PSMA7, MVP, KRT80, UAP1, NIN, DCBLD2, DNM1L, DEK, C11orf58, BZW1, SLC30A1,
TM9SF3, PSMD14, ARHGAP18, ACTR3, KIF11, NME1, INKA2, AHNAK, DLC1, ST6GAL2, PEG10, CIP2A, SMURF2, TRA2B, CUL4B, HSPD1, CDC42EP3, SH2D4A, NPM1, CDV3, CAPRIN1, TCP1, PRRC2C, RIF1, NOP58,
MT2A, THBS1, CREB3L1, PLOD2, DDX3X, TFRC, EIF4G2, DDX18, TOP1, PTPN11, KRT7, RANBP2, XRCC5, PRDX1, CD44, HSPH1, TWF1, BRMS1, SEPTIN11, RTN4, HSPA5, CPA4, SUPT16H, TES, SACS,
LDHB, USP9X, HMMR, ZFHX4, PLCB4, LMNA, ANXA2, HNRNPR, ETF1, HSPA4, HBEGF, NOL11, CCT5, RRM1, CHORDC1, NDST1, HNRNPA3, SMG1, CANX, EIF6, VCP, BCLAF1, MICAL2, EZR, MEST,
ADAMTS1, NRK, ZFR, SLC7A5, PPP2CA, SMC2, EIF5, SLC38A2, MRPL15, PTPN14, QSER1, RHOB, DNAJA1, DDX46, YWHAQ, HSP90B1, MAPRE1, PAPOLA, PRKDC, ADI1, ZBTB38, HNRNPH1, ZNF326, MT1E, DDX6,
RECQL, HMGA2, TUBA1B, PALM2AKAP2, MAP1B, PKM, BPTF, HSP90AB1, DHX9, TUBA1C, CSE1L, PES1, NAA15, TNPO1, SRSF2, GPRC5A, ID3, CALM2, TGFBI, ANKRD1, SYNCRIP, HNRNPK, ANXA1, ZMPSTE24, KTN1,
SUPT6H, SRSF1, PSMD2, HNRNPA2B1, STAG1, CSDE1, CAND1, NETO2, ATP2B1, AMD1, PSMD1, MET, PSMC2, ANLN, AHCTF1, SMC3, TARS1, EIF4A1, KPNA2, G3BP1, SRSF3, EBNA1BP2, UTP20, DDX21, H2AZ1
